# CPC006 MCF7 24H-pj 34 hydrochloride-10.0

Organism: Homo sapiens
Source: Enrichr library LINCS L1000 Chem Pert
Set type: genes differentially expressed after treatment with a drug or compound
Resource: https://clue.io/

Up-regulated or higher (35):
AKAP13, ALDOA, APOE, ATP2A3, ATP9A, BAZ2A, CCND2, CHAC1, CLEC1B, COPZ1, CTNNAL1, CXCR4, DBP, DNMT1, DSG2, FSD1, ITGB1BP1, ITGBL1, ITPR1, IVD, LSM14A, MAP2K3, MARS1, MPZL1, NPAS1,
NRG1, PIK3R3, PNP, PRKX, PRR5, RAB3GAP2, SFRP1, SNHG20, TAX1BP1, TXNRD1

Down-regulated or lower (18):
- ADSS2 (adenylosuccinate synthase 2)
- ALDH6A1 (aldehyde dehydrogenase 6 family member A1)
- ANKRD36BP2 (ankyrin repeat domain 36B pseudogene 2)
- AP3D1 (adaptor related protein complex 3 subunit delta 1)
- APEH (acylaminoacyl-peptide hydrolase)
- BCAT1 (branched chain amino acid transaminase 1)
- BIRC3 (baculoviral IAP repeat containing 3)
- BLNK (B cell linker)
- C6orf62 (chromosome 6 open reading frame 62)
- CAT (catalase)
- CD81 (CD81 molecule)
- EIF3M (eukaryotic translation initiation factor 3 subunit M)
- GJB5 (gap junction protein beta 5)
- GPATCH8 (G-patch domain containing 8)
- GRK3 (G protein-coupled receptor kinase 3)
- HADHB (hydroxyacyl-CoA dehydrogenase trifunctional multienzyme complex subunit beta)
- RPS6 (ribosomal protein S6)
- SLC1A4 (solute carrier family 1 member 4)
